ONECUT2 KO MOUSE GSE57918 CREEDSID GENE 2797
Mus musculus, Enrichr library TF Perturbations Followed by Expression

Study: GSE57918
Set type: genes differentially expressed after knockdown, knockout, mutation or overexpression of the named gene
Resource: http://www.ncbi.nlm.nih.gov/geo/

Up-regulated or higher (208):
Psma2, Rps20, Cox4i1, Ndufv1, Selenop, Rpl3, Mlf1, Dbi, Elob, Sec61g, Rp1, Ctsf, Uqcrb, Wdr47, Tmem176b, Apoe, Serping1, Rpl41, Akr1a1, Basp1, Rnf207, Ndufv3, Klhl29, Crym, Eef1a1,
Arl6, Lrrc2, Atp5mk, Agtpbp1, Pcbp2, Lonrf1, Ints6, Hmgn1, Rpl37a, Ndufb3, H2bc13, Uqcrh, Tspan3, Tpi1, Gnb1, Rps11, Fau, Rps27a, Rps25, Laptm4b, Efhd2, Cox6b1, Mdh2, Mest, Rps21,
Rpl32, Ndufb11, Adcy1, Snhg8, Pam, Lamtor5, Cpe, Rpl34, Rpl21, Vdac3, Dct, Rwdd4a, Alad, Rpl27, Neurod1, Gckr, Ccdc126, Clu, Arl6ip1, Rps17, Rpl35, Cebpd, Tmsb4x, Nupr1, Opn1mw,
Clcn3, Ero1a, Gars1, Atp1b2, Pde6c, Mcf2l, Sncb, Rpl26, Rpl9, Amph, Plekhb1, Hif1a, Pigq, Egr1, Pacsin2, Rbp3, Ndufa2, Rpl13a, Eif1, Rraga, Rpl27a, Dctn6, Gapdh, Polr2k, Cryba1,
Rtbdn, Gas5, Pde6h, Atp1a1, Crb1, Pbxip1, Cox6c, Ndfip1, Antxr2, Glb1l3, Rpl22, Hspa8, Hspb6, Cox6a1, Rplp1, Cox7a2, Prph2, Sec22c, Atp5f1e, Rpl23a, Cnbp, Crygs, Rnase4, Rpl14, Saraf,
Rpl36, H2bc4, Cdhr1, Rpl38, Rpl35a, Rpl39, Hsp90aa1, Oaz1, Edn2, Aldoc, Tbc1d10b, Rps23, Tma7, Ndufa1, Glo1, Aplp1, Rps28, Cryaa, Rps8, Cox5b, Gnb3, Mtcl1, Rps15a, Hk2, Atp5pf,
Bri3, Prom1, Atp1b3, Crybb2, Rbbp7, Htra1, Me1, Gngt1, Lgalsl, Rpl36al, Rpl36a, S100a16, Gdpd3, Btc, Cryab, Ssu72, Atp5f1b, Hint1, Pik3cd, Ndufc1, Map2, Rps19, Onecut2, Rpl23, Ifitm3, Tmbim6,
B2m, Cct5, Acadm, Rcvrn, Rps29, Fabp12, C4b, Tcp1, Slc2a1, Pdpn, Ctss, Ndufa13, Rpl24, A2m, Pnp, Ahr, Pcolce, Rps24, Prdx2, Gnat2, Ptma, MT2A, Rpl19, Nme2, Rplp2,
Rps26, Cryba2, Cops9, Krt18, Aldoa, Tuba1a, Pcdhb9

Down-regulated or lower (326):
Kifap3, Rps5, Ccdc142, Eif1b, Rab5c, Uckl1, Bex2, Calb2, Eml3, Rnf181, Ebpl, Map1b, Rho, Unc119, Clptm1l, Gprasp1, Sebox, Cox7a2l, Eif4a1, Cdc34, Grk1, Itm2c, Pcp2, Eno2, Rheb,
Mien1, Scoc, Rab1a, Osbp2, Rom1, Eef2, Swi5, Psap, Slc25a33, Cops8, Dhx15, Bicdl1, Pdcl, Ier3, Rlbp1, Ufc1, B3galnt1, Psmc3, Fam168b, Glud1, Kcna5, Cbx4, Srsf5, Pde6g, Pdhb,
Stk25, Rpl7a, Ank1, Zranb2, Pcnp, Cabp4, Gabarapl2, Ppp1cc, Aggf1, Psma4, Ywhaq, Nr2e3, Zbtb18, Tmem50b, Calr, Rpgrip1, Rgr, Eef1a2, Vdac2, Aipl1, Paip2, Cmas, Rpl8, Mrfap1, Unc13b,
Septin5, Macroh2a1, Snurf, Rpl11, Ywhag, Nkiras1, Gabrr2, Septin4, Malat1, Gnb5, Hsd17b12, Ap3s1, Pcmtd2, Gnas, Sgtb, Reep6, Ei24, Tlcd3b, Arf1, Tlcd5, Tnfaip3, Ap4s1, Rab6a, Sgk1, Rrh,
Ldhb, Rtn3, Rtn4, Necap1, Rimkla, Atp6v1a, Rs1, Mpc1, Atp1b1, Chchd2, Golga7, Vps35, Appl2, Selenok, Calm1, Pank4, Prkca, Slc24a1, Pdc, Pabpn1, Pde6b, Glyr1, Rack1, Slc38a1, Mpp4,
Cadps, Tulp1, Ppa1, Fam169a, Gkap1, Nefh, Eef1e1, Cadm1, Smarca4, Ywhah, Samd11, Rps15, Rbm7, Pebp1, Cabp5, Tkt, Nxnl1, Trrap, Gstp1, Septin7, Rpa1, Rorb, Lrp11, Ptgds, Rpl6,
Ccdc24, Rpl4, Canx, Mef2c, Nxnl2, Kcnj14, Ubc, Plcxd2, Serinc1, Magee1, Rab3a, Gad1, Cyc1, Ppia, Chst1, Gpx4, Rdh12, Pabpc1, Tubb4a, Iscu, Lin7a, Rabgef1, Ttr, Psmb7, Sumo2,
Rpl7, Pkm, Alpl, Rexo2, Atp5mc3, Aamp, Pcbp3, Xiap, Acadvl, Qdpr, Tspyl4, Ndrg4, Ptges3, Cngb1, Ttc3, Gng3, Psmd8, Gpm6a, Psma7, Ube2d3, Dusp4, Atp6v1c1, Nptn, Tpt1, Cnga1,
NR1I4, Ppp1ca, Ip6k2, Dkk3, Chsy1, Dctn3, Arl3, Scg2, Gnat1, Actg1, Trnp1, Aplp2, Tac1, Bhlhe22, Pfn2, Pde6a, Agpat3, Pomp, Gstm5, Csde1, Slc6a6, Hsp90b1, Nrl, Bnip3, Vti1b,
Stmn2, Aurkaip1, Dnm1, Rplp0, Rtn1, Pip4p1, Ybx3, Cdkn1b, Psmd6, Ube2e1, Lrit1, Erh, H1f2, Fth1, Nars1, Eid1, Xist, Spop, Igip, Kcnb1, Nap1l5, Bsg, Isl1, Cstf2t, Hsp90ab1,
Vsx2, Ccdc90b, Guca1a, Dner, Pgk1, Bex3, Slc16a6, Atp6v0b, Cacna2d3, Rpl12, Maged1, Rabac1, Rad21, Mgarp, Pttg1, Higd2a, Ghitm, Dpysl2, Pdcd4, Hipk3, Stmn3, Nefm, Glul, Ndrg3, Sphkap,
Anp32a, Gabrr1, Naa20, Sag, Stk35, Rbp1, Celf4, Vps28, Chtop, Slc4a7, Rpe65, Cplx3, Dusp1, Slc12a5, Pcp4, Guca1b, Kpna2, Diras2, Hnrnpc, Tuba1b, Atp11b, Slc25a4, Tmem170b, Tceal9, Arl6ip5,
Rpl5, Ckb, Rmdn3, H2az1, Calb1, Icmt, Isca2, Cirbp, Myl6, Cfap36, Rnf11, H3f3b, Eif4a2, Hnrnph1, Sparcl1, Slc24a3, Pcbd1, Bccip, Faim, Actr3, Ddx3x, Pink1, Tfap2b, Cdr2, Rgs9bp,
Ddx17
